Organism: Homo sapiens
Source: Enrichr library LINCS L1000 Chem Pert
Set type: genes differentially expressed after treatment with a drug or compound
Resource: https://clue.io/

Up-regulated or higher (18):
- ABI2 (abl interactor 2)
- ADH5 (alcohol dehydrogenase 5 (class III), chi polypeptide)
- ARID5B (AT-rich interaction domain 5B)
- ATP2B2 (ATPase plasma membrane Ca2+ transporting 2)
- ATXN2L (ataxin 2 like)
- BBS4 (Bardet-Biedl syndrome 4)
- CARMIL1 (capping protein regulator and myosin 1 linker 1)
- CDC40 (cell division cycle 40)
- CEP76 (centrosomal protein 76)
- DHRS7 (dehydrogenase/reductase 7)
- DMWD (DM1 locus, WD repeat containing)
- FAIM (Fas apoptotic inhibitory molecule)
- HEMK1 (HemK methyltransferase 1, mitochondrial release factors N(5)-glutamine)
- HOMER2 (homer scaffold protein 2)
- JPT2 (Jupiter microtubule associated homolog 2)
- NPRL3 (NPR3 like, GATOR1 complex subunit)
- TAOK2 (TAO kinase 2)
- ZNF148 (zinc finger protein 148)

Down-regulated or lower (5):
- ACAD8 (acyl-CoA dehydrogenase family member 8)
- ACTR5 (actin related protein 5)
- CNOT4 (CCR4-NOT transcription complex subunit 4)
- REEP4 (receptor accessory protein 4)
- RPL18 (ribosomal protein L18)

Gene set: CPC012 MCF7 6H-mls-0435555.0001-10.0
